CPC014 NPC 24H-BRD-K40175214-10.0
Homo sapiens, Enrichr library LINCS L1000 Chem Pert

Set type: genes differentially expressed after treatment with a drug or compound
Resource: https://clue.io/

Up-regulated or higher (72):
- ASPN (asporin)
- ANGPT2 (angiopoietin 2)
- ABCA5 (ATP binding cassette subfamily A member 5)
- DCUN1D4 (defective in cullin neddylation 1 domain containing 4)
- DENR (density regulated re-initiation and release factor)
- SKP1 (S-phase kinase associated protein 1)
- CTRB2 (chymotrypsinogen B2)
- NR0B1 (nuclear receptor subfamily 0 group B member 1)
- SGF29 (SAGA complex associated factor 29)
- PRKCH (protein kinase C eta)
- KDSR (3-ketodihydrosphingosine reductase)
- DICER1 (dicer 1, ribonuclease III)
- NPM3 (nucleophosmin/nucleoplasmin 3)
- IL17RB (interleukin 17 receptor B)
- DDX3X (DEAD-box helicase 3 X-linked)
- COL11A1 (collagen type XI alpha 1 chain)
- ARHGAP22 (Rho GTPase activating protein 22)
- CAPN5 (calpain 5)
- ZSCAN18 (zinc finger and SCAN domain containing 18)
- PRB1 (proline rich protein BstNI subfamily 1)
- NR0B2 (nuclear receptor subfamily 0 group B member 2)
- COL4A6 (collagen type IV alpha 6 chain)
- NPM1 (nucleophosmin 1)
- EPOR (erythropoietin receptor)
- FAM120A (family with sequence similarity 120 member A)
- TAF6 (TATA-box binding protein associated factor 6)
- CCNL1 (cyclin L1)
- GLRX (glutaredoxin)
- PDGFRL (platelet derived growth factor receptor like)
- DST (dystonin)
- KDM4B (lysine demethylase 4B)
- ARHGAP19 (Rho GTPase activating protein 19)
- ERG (ETS transcription factor ERG)
- KRT84 (keratin 84)
- AGK (acylglycerol kinase)
- IL6ST (interleukin 6 cytokine family signal transducer)
- TSEN2 (tRNA splicing endonuclease subunit 2)
- MTCL1 (microtubule crosslinking factor 1)
- XPO7 (exportin 7)
- CAPN10 (calpain 10)
- TNFRSF21 (TNF receptor superfamily member 21)
- ATP2C1 (ATPase secretory pathway Ca2+ transporting 1)
- CYP2W1 (cytochrome P450 family 2 subfamily W member 1)
- CDC45 (cell division cycle 45)
- H3C8 (H3 clustered histone 8)
- AQP5 (aquaporin 5)
- GPC1 (glypican 1)
- GNL3L (G protein nucleolar 3 like)
- ZSCAN2 (zinc finger and SCAN domain containing 2)
- CTBP2 (C-terminal binding protein 2)
- NTRK2 (neurotrophic receptor tyrosine kinase 2)
- FOXN3 (forkhead box N3)
- ZWILCH (zwilch kinetochore protein)
- SNU13 (small nuclear ribonucleoprotein 13)
- IFNW1 (interferon omega 1)
- MOK (MOK protein kinase)
- AOX1 (aldehyde oxidase 1)
- IL15 (interleukin 15)
- ATP8A2 (ATPase phospholipid transporting 8A2)
- HDGFL3 (HDGF like 3)
- PCBD1 (pterin-4 alpha-carbinolamine dehydratase 1)
- ARHGEF12 (Rho guanine nucleotide exchange factor 12)
- TCF12 (transcription factor 12)
- PSPH (phosphoserine phosphatase)
- EZH2 (enhancer of zeste 2 polycomb repressive complex 2 subunit)
- GOLGA2 (golgin A2)
- ZNF821 (zinc finger protein 821)
- THAP11 (THAP domain containing 11)
- BET1 (Bet1 golgi vesicular membrane trafficking protein)
- COL16A1 (collagen type XVI alpha 1 chain)
- APAF1 (apoptotic peptidase activating factor 1)
- DENND3 (DENN domain containing 3)

Down-regulated or lower (79):
CDC14A, ABL1, CEP85, AJAP1, MSH6, CHN2, DIPK2B, ADSL, ARL1, DKC1, CDC16, PTGDR, ANKRA2, ASAH1, DNAJC6, CD164, TJP1, CALR, PTPRC, CRB1, ERVMER34-1, DNAJC9, CA14, CA12, CBFA2T2,
CHMP2B, GABRG2, GPX7, NCOA3, AKAP13, CIAPIN1, DCAF6, BDH2, RAB27A, ARHGAP28, NAXD, CAPRIN2, LAGE3, CCL19, C19orf53, ALAD, CADM4, NIBAN1, KRT31, SBSPON, CDC42BPA, DNAJC1, HNRNPH2, GABRP, GAPDH,
APOOL, FBLN1, DEGS1, LRRC15, APOE, TGFBR2, IQGAP1, TEDC2, SKIC2, ADCY1, CCL8, CNOT4, HMBS, ITGA2, CTNND1, STAT5B, GJB5, EED, NTRK2, ESRRA, TADA3, CDK2, FLJ11292, ACOX1, DYNLL1,
QTMAN, ASPH, FOLH1, CCNA1
